Organism: Homo sapiens
Source: Enrichr library LINCS L1000 Chem Pert Consensus Sigs
Set type: genes differentially expressed after treatment with a drug or compound
Resource: https://maayanlab.cloud/sigcom-lincs/#/Download

Up-regulated or higher (246):
A2M, ABCG1, ABHD6, ADGRA3, ADGRG6, ADI1, ALDH5A1, ALDH8A1, ALDOB, ALPP, AMIGO2, ANGPT1, ANO1, APOB, ARG1, ARHGDIB, ATG3, ATP5PF, ATP6AP1, AVPI1, BICD2, BIK, BIRC5, CALB1, CALM3,
CALML3, CAMP, CARD10, CCNF, CD34, CD69, CDK6, CELSR1, CFAP298, CHD1L, CHD4, CHMP4A, CHST1, CIAO3, CIAPIN1, CKB, CLDN10, CLIC5, COL18A1, COL7A1, CPM, CPOX, CST7, CXCL10, CYB5R2,
CYC1, CYP17A1, CYP2J2, CYP4B1, DCPH1, DEFA4, DEFB1, DGCR8, DKK1, DLK1, DMD, DNAAF1, DNASE1L3, DPT, DPYSL3, DSC1, EFR3A, EGLN3, EIF1AX, ELP3, EPB41L4B, ERVMER34-1, ESR1, EWSR1, EXOSC4,
F2RL1, FABP6, FASTKD5, FCHSD2, FEZ1, FGA, FGB, FGFR3, FHOD3, FILIP1L, FLG, FLT3, FOXA2, GATA6, GBA3, GGH, GINS3, GIPC2, GNPTAB, GPM6B, GPNMB, GPR87, GRAMD1C, GRB14, GRHPR,
GRWD1, GSTA1, GSTA3, GSTM3, GZMB, HAL, HGD, HLA-DQA1, HMGN3, HOXB2, HOXB7, HOXC6, HPGD, HSPA4L, IDH2, IDS, IFI27, IFNAR1, IKZF1, IL6R, INTS3, ITGAE, JAG2, KLK11, KLK8,
KRR1, KRT1, KRT10, KRT2, LAD1, LAPTM4B, LMO4, LOXL1, LRRN3, LY75, MAMLD1, MAP7, MAPK1IP1L, MATN2, MCM3AP, MECOM, MED24, MEIS1, MEIS2, MGLL, MIS18BP1, MKNK1, MMP12, MOK, MSLN,
MTMR1, MUC16, MYRF, NBPF10, NLRP2, NPM3, NPR1, NUP62, NUP62CL, ORC1, ORM1, P2RY14, PAEP, PBK, PBLD, PCDH7, PDE2A, PERP, PHLDA1, PKP1, PLAC8, PLAGL1, PLEK2, PLLP, PLTP,
POLE3, PPOX, PRAME, PROM1, PRPF4, PRSS21, PSMD10, PSMD3, PSORS1C2, PSTPIP2, PTGDS, RAB40B, RAB4A, RAD51AP1, RAPGEF5, RASIP1, RBBP7, RFTN1, RGCC, RNF167, SDHC, SEC62, SERINC5, SERPINB5, SESN1,
SF3B3, SIK1, SLC2A1, SLC31A2, SLC39A4, SLC4A1, SMARCD2, SMC1A, SNAI2, SNRPA1, SOX17, SPAG5, SPON1, STAR, STXBP6, SUPV3L1, TAPBP, TATDN2, TCF21, TFRC, TMEM14B, TMOD1, TMPO, TNS3, TPPP3,
TPSAB1, TPSB2, TTR, TUBA4B, TUBB6, TYRP1, UBAC1, UBE2E3, UFC1, UGCG, UPK1B, UQCRH, VAMP8, VTCN1, VWA1, WFDC1, XK, XPO7, ZBED1, ZNF512B, ZNF589

Down-regulated or lower (242):
ABCC3, ABHD11, ACOX2, ACSL1, AEBP1, AKAP12, AKR1B10, ALDH1A1, ALDH1A3, ANXA1, APOBEC3A, ARHGAP6, ASS1, ATP1A2, ATP9A, AZGP1, BEX4, C5AR1, CACNA2D2, CADPS2, CALU, CAPN2, CAST, CCNG2, CD14,
CD163, CD320, CD36, CD93, CDC20, CDK19, CEACAM5, CEACAM6, CHI3L2, CHP1, CHRDL1, CLCN4, CLDN3, CLEC7A, CNOT4, CNR1, COG5, COL10A1, COL5A2, COLEC12, CPVL, CRABP1, CRABP2, CRISPLD2, CRK,
CRYAB, CTNNB1, CTNND1, CTSZ, CUTA, CX3CR1, CXADR, CXCL14, CYBB, DAPK1, DCLK1, DDIT3, DDIT4, DGKD, DHCR7, DHRS3, DMXL2, DNAJB9, DNTT, DPYD, DTNA, DUSP5, EIF1AY, EIF2AK3, EIF5A,
ELOVL5, EMP1, ENPP1, EPB41L3, F5, FADS1, FADS2, FAP, FCGR2A, FDFT1, FGF13, FHL1, FKBP11, FNDC3A, FSTL1, GABRP, GALNT7, GFPT2, GLRX, GMDS, GOLM1, GPC4, GPRC5A, GPX1, GSTA4,
GSTT1, GTF2IRD1, GULP1, HBP1, HK2, HMGCS1, HMOX1, HSPA13, ICAM2, ID1, ID4, IFI6, IFRD1, IFRD2, IGFBP5, IGFBP6, IL7R, IRS2, ITGAM, ITM2A, JCHAIN, JMJD6, JUND, KDM5D, KLF2,
KRT19, KRT20, KRT7, LDLR, LIMCH1, LIPG, LMO3, LPIN1, LRP8, LTA4H, LXN, MAFB, MAGED1, MALL, MAP3K8, MFAP5, MGP, MKNK2, MLPH, MMP3, MMP7, MS4A6A, MSANTD2, MSL2, MSMO1,
MYBPC1, MYH10, NAMPT, NEBL, NELL2, NEU1, NID2, NQO1, NR1D2, NR2F6, NUCB2, PAK1, PCDH8, PDGFD, PDPN, PER2, PHGDH, PLAAT3, POU2AF1, PRKACB, PSAP, PTN, PTP4A2, PTPN13, PTPRN2,
PUS7, RAP2A, RCBTB2, RETREG1, RGS2, RGS5, RIN2, RIPOR2, RNF103, RPS4Y1, RTN3, S100A9, S100P, SAMD4A, SCAND1, SCGB2A2, SFRP1, SFRP4, SLC16A1, SLC2A10, SLC4A4, SLC7A11, SND1, SOX9, SPARC,
SPOCK1, SRPK2, SRSF5, ST3GAL5, STC1, STK38, STK39, STON1, TAGLN, TCEAL9, TCF7L2, TENM1, TFPI, THBS4, TIMP2, TKT, TLR4, TMT1A, TNC, TNFAIP6, TPBG, TPD52, TRIB2, TRIM2, TSPAN1,
TSPAN4, TUBB2A, TUBB2B, TWIST1, UAP1, UBE2H, UCHL1, UGDH, VAT1, VCAN, VIM, WASF3, WIPI1, WSB1, ZCCHC24, ZNF43, ZNF91

Gene list: Tetramisole
